# metaraminol-2298

Organism: Homo sapiens
Source: Harmonizome dataset CMAP Signatures of Differentially Expressed Genes for Small Molecules
Set type: small molecule perturbation
Association: gene-small molecule associations by differential expression of gene following small molecule perturbation
Measurement: gene expression by microarray

Increased expression (100):
AGRN, AHNAK2, ASB1, ASMT, BGN, BORCS6, CACNA1A, CACNB1, CALB2, CD1B, CD200, CD300C, CD80, CD8A, CEBPD, CELP, CHRNA6, CLCN4, CLUL1, COL1A2, CRHR2, CRYAB, CSF1, CXCR6, DGAT1,
DLK2, DMBT1, DNAJC4, DYNC1LI2, EPN1, ERCC2, FABP3, FANCA, FBXL7, FGD1, FGF18, FLJ21369, GJB4, GLS, GREB1, GSTT4, GUK1, HHAT, HRH2, IDS, IGLJ3, IL21R, IL23A, INPP5J, IRF4,
ITIH2, JPH3, KCNB1, KCNG1, KCNQ2, KCTD13, KHK, LAMC3, LAMP1, MAGEA1, MAPK8IP3, MUC13, MYL4, NAALAD2, NACA2, NALF1, NDUFAF5, NEUROD4, NRTN, NTF3, PAGE1, PAX8, PCDHGA8, PCNX1, PDZRN4,
PGGHG, PKNOX2, PLCD1, PYHIN1, RBFOX1, RNF125, RUNX1, RYR1, SFI1, SFTPB, SLC1A7, SNRPN, SPAM1, SPOCK3, SQSTM1, SULT1B1, SYP, TAS2R9, TCHH, TIMP3, TNFRSF14, TRMT44, TRPC4, TYMP, ZCCHC4

Decreased expression (100):
A4GALT, ADAM15, ALG12, AMT, APOC1, ARL15, ARRB1, ASAP1-IT1, BRIP1, C19orf73, C1orf56, CA5BP1, CD302, CD83, CLCN6, CLDND1, CPPED1, DFFB, DNMT3A, DYRK3, ELP3, EML4, EPHX2, F2R, FAM30A,
FOXI1, FSD1, GAMT, GNA13, GPR21, H1-3, H2BC4, H3C2, H4C4, HS1BP3, HSD17B1, HSD17B11, IDI2-AS1, ITPRID2, JMJD4, KBTBD11, KCNMB4, KEL, KLF2, KLHL21, KMT5A, LOXL1, LRRC49, MAFB, MAP9,
MATCAP2, METTL16, MRM1, NPIPB3, NPM3, PARPBP, PCOTH, PDP1, PITX2, POTEKP, PRPH, PRR7, PTPRS, RAB3D, RAB5C, RASSF1, RCOR3, RGS17, RGS19, RIN2, RNF121, SCN1B, SEMA7A, SIGLEC15, SLC25A21,
SLC26A6, SLIT2, SMIM14, SND1-IT1, SP1, SPON2, SRD5A3, STAB2, TCP10L3, TCTA, TNFRSF11A, TNFSF9, TRIM25, TTC33, UBQLN4, UGGT2, USP27X, USP6NL, ZBED8, ZNF10, ZNF350, ZNF365, ZNF432, ZNF586, ZNF862
